# CPC007 VCAP 6H-BRD-K01578344-10.0

Organism: Homo sapiens
Source: Enrichr library LINCS L1000 Chem Pert
Set type: genes differentially expressed after treatment with a drug or compound
Resource: https://clue.io/

Up-regulated or higher (31):
- AQP9 (aquaporin 9)
- BNIP3 (BCL2 interacting protein 3)
- COPS7B (COP9 signalosome subunit 7B)
- COPZ1 (coat protein complex I subunit zeta 1)
- CXCL9 (C-X-C motif chemokine ligand 9)
- CYCS (cytochrome c, somatic)
- DKFZP434A062 (uncharacterized LOC26102)
- DKK3 (dickkopf Wnt signaling pathway inhibitor 3)
- FRMPD4 (FERM and PDZ domain containing 4)
- FUS (FUS DNA/RNA binding protein)
- FZD1 (frizzled class receptor 1)
- HUNK (hormonally up-regulated Neu-associated kinase)
- IL12A (interleukin 12A)
- ITGB3 (integrin subunit beta 3)
- KIF22 (kinesin family member 22)
- MCUR1 (mitochondrial calcium uniporter regulator 1)
- MRFAP1L1 (Morf4 family associated protein 1 like 1)
- NFIB (nuclear factor I B)
- NOX1 (NADPH oxidase 1)
- NRIP3 (nuclear receptor interacting protein 3)
- NUP88 (nucleoporin 88)
- PGAM1 (phosphoglycerate mutase 1)
- PRAMEF11 (PRAME family member 11)
- PRAMEF12 (PRAME family member 12)
- PRKX (protein kinase cAMP-dependent X-linked catalytic subunit)
- PTPN21 (protein tyrosine phosphatase non-receptor type 21)
- RB1 (RB transcriptional corepressor 1)
- SLC27A3 (solute carrier family 27 member 3)
- TAF4 (TATA-box binding protein associated factor 4)
- TBC1D1 (TBC1 domain family member 1)
- WFDC8 (WAP four-disulfide core domain 8)

Down-regulated or lower (17):
ADGRB1 ADH7 ADRA1A ASGR2 ASIC2 BRCA2 C2orf68 COG7 CYP2A7 DLK2 ERAP1 FOXG1 GYPA GYS1 GZMK HADHB SLC35F6
